Set: CRCGN016_MCF10A.TP53.M_24H:K07
Species: Homo sapiens
Database: Harmonizome dataset Carcinogenome Chemical Perturbation Carcinogenicity Signatures
Description: trichostatin-a 10.0 um perturbation at 24 h in MCF10A.TP53.M (Carcinogenome)
Set type: small molecule perturbation
Association: gene-small molecule perturbation associations by differential expression of gene following small molecule perturbation
Measurement: gene expression by L1000 assay

Increased expression (1000):
FOXO4 GAA ALDOC RAP1GAP MCOLN1 WFS1 GET1 DNM1 PLA2G15 TBC1D10C KCTD5 LGMN PTPN1 BNIP3L RBKS CCNA1 FGFR4 ANO10 RNASE7 YIPF1 TMEM50A CDPF1 ST3GAL5 STAT3 DYRK3
TIMP2 RMC1 SERPINE1 HMOX1 CASP9 DNAJB2 PHKG2 DFFA DNAJB1 INSIG1 ALAS1 FOS RTF2 H2BC21 PEPD HMG20B VAT1 CEMIP2 ID2 SKIC2 NUCB2 SLC25A44 GABARAPL2 STAT1 EGR1
TUBB2B SENP2 IGF2R SDF2 RING1 GOLGA7 LRPAP1 RAB3A SNIP1 WDR19 ATG2A COMP KLHL21 CDKN1C SETD3 ACLY FDXR UAP1L1 SMYD3 IGFBP3 CTSA NOSIP PDE6D VPS8 TCFL5
STXBP1 ASMTL TUBB4A PIK3R4 NFS1 CADM1 USP20 TM7SF2 STIMATE SQSTM1 CDK5RAP3 OCEL1 TEX2 AAMDC NIT1 HDAC5 DDX24 HLTF LCMT1 HSPA1A PIK3R3 FIG4 CCDC28A FAM117A GNG7
HADHB EFHC1 UBE4A MKNK1 TTLL1 DHX16 CLBA1 CEP131 WIPI1 APBB3 GRN SNAP29 GDI1 SPATA2L NME7 CYB5R3 AKR7A2 TXNRD1 STX1A GMCL1 TESK2 IDUA SSBP2 CLEC16A ATG4B
MOSPD3 RRAGC CCDC92 NPC1 KIF3B ASB6 CDK5 GNAI2 P4HA2 WASHC5 GADD45B HSPA1B HSD17B8 SPSB3 RAB4B MSH5 ADGRL1 ABCA7 ACAD10 APBB1 CTR9 RBBP5 SLC8B1 CCS GCC1
POLG2 MARCHF2 RUNX3 CALCOCO1 FYN CALU ATF3 ROGDI H2AC6 SLC26A6 WDTC1 DHRS2 GALNS TRIM62 PGPEP1 ABCG1 STX5 MAOB PTTG1IP CTSF FASTKD5 TNFSF9 ABCF3 CYB5R1 PKIG
TBPL1 ZFP36 ADRA2C POLD4 ACTR5 DNAH3 CYB5R5 RPS6KC1 OSBPL9 GNS SERINC1 BBLN MTMR14 RSU1 IFT88 PPFIA3 MICU1 CDK19 MLF1 VPS11 TMEM59L PLCG2 COG4 GOLGB1 ZDHHC14
CSRNP2 PWWP3A PCMT1 ARFIP2 YJU2B HECTD3 MAP1LC3B INPP5K ZCCHC24 UBR7 IFT20 HPS5 DIABLO TKTL1 ITM2C SH3BP5 P3H1 PBXIP1 NIPSNAP1 ARSA TOR1B ATMIN KATNB1 CLTCL1 APLP1
SLC2A6 AGBL5 CHKA CATSPER2 MAN2B1 KIFAP3 IFT52 BICRA ABHD6 BBS4 VIPAS39 IFT81 RENBP MICALL2 KIAA0040 COG2 SERPINA5 PLD3 GTF2B MALT1 CRELD2 MAST3 BNIP3 POP5 IFI6
UNC5B KLHDC4 KIF5C KATNA1 APH1B OGDHL INHA TRIM45 CHMP1B MAP3K3 PSMD2 GNB5 SRP14 TTLL3 SMPD1 LIN37 SAP25 PRAF2 SLC25A4 ARL8B SLC22A17 HDAC3 GPR137B KIF3A VAMP7
RNF34 TMEM53 ATOX1 EXTL2 SNTA1 CIRBP ITIH5 IZUMO4 EFNA3 TP53BP1 NQO2 SDK2 HABP4 INTS11 NECAP2 HERC1 PFKFB3 LZTR1 CANT1 FUCA1 SDC3 CDIPT FAM50A RELB GCDH
WRAP73 PCBP3 DRC9 NXPH4 RRAGD ARHGAP4 PACS2 COLQ YIPF3 OPLAH MIDEAS PHF20L1 ASAP3 ABCD1 RNF114 H2AC25 ZNF277 LAMC3 SYNGR3 FTSJ3 SMARCD3 KCTD17 TRIM36 PIERCE1 PIGT
SCARB1 ALKBH1 VKORC1 AKR7A3 EIF4A3 SNAP23 NUP93 ODF2 AKTIP ESS2 WIPI2 ARHGEF18 HIP1R MFAP1 KLHL26 STX7 SIK2 ATP6V1D RASA4 INSR H1-2 SHC2 TPST1 EPHX1 PFKFB2
ACAD8 SMIM29 SERPINI1 TFRC WDR45B DNAAF11 MAGEB2 DZANK1 CALCOCO2 FOSB LDHC ATG101 WDR26 COX6A1 SEPHS2 LSM14B NRDC TBC1D17 CEMIP KDM5A WHRN COL9A1 ASAH1 CDK11A FKBP14
NOCT GAGE8 PLPPR2 TCTN1 WIPF2 SSR3 PLXNB3 CIB2 NPHP4 TMCO1 NDRG4 TEX14 RNFT2 CNPY4 FAT1 KCTD13 PCSK1N CRK MFSD1 B3GAT3 BCL7B SFSWAP CEBPA AGER VPS39
NME5 SLC38A12 SS18L1 ATP1B1 PAFAH1B3 ATOSB DCUN1D2 HS2ST1 EPB41L2 ATP6V1E1 SAP130 ELAVL3 AMDHD2 AREL1 CUTA ALDH6A1 SNAI1 P4HB MTOR OTUB2 APPL2 LMTK1 TLE6 KIAA0513 TTC3
NGFR ZNF394 OGFOD2 CD55 OSBP SLC7A9 MEGF8 PIEZO2 KLHDC10 LRCH4 CYP17A1 ZBTB40 PZP FER MACO1 DLX2 PCYOX1L ZNF331 RPS6KA2 MOAP1 TBP SARAF ZNF212 SEMA4F PDZD7
PSENEN KIAA0319L TXNL4B IFT27 DLGAP3 ADIPOR1 ZDHHC11B ECI2 RER1 PPP2R5B IRF2BP1 TLR5 SCPEP1 CETN2 NFKBIL1 BUD31 STX12 MGST3 AMN SYF2 SPINK2 HSD3B2 PAOX RNF103 PI4KA
EXOC3 POLR2J3 MMP1 BBOF1 ZDHHC6 DHX40 FECH PRAME MAPK3 KCNMB4 VAV1 SIGIRR QARS1 ZCCHC14 GSTM4 TAF1C ENAH XYLT1 SLC46A3 TRAPPC6A EGFL7 ISG15 BBS9 RTN2 HERPUD1
TRAFD1 DSTN CHUK TERF2IP EGR3 LOC112694756 NR4A1 WDR7 ABCA2 RAD17 MAPRE3 BAHD1 PLEKHO2 ULBP2 CYFIP2 MPPED1 OTUD3 GALNT10 CEP104 CLCN7 SIRT2 TTC38 SRP54 LMCD1 TSNAXIP1
RASL11B TMPRSS15 PREPL TMEM59 CHSY1 PRAMEF12 SMARCA1 MFN1 COMMD9 CSPP1 GNA12 CDKN2D MYL9 SPG11 FBXO2 PIK3C3 RUBCN APOA4 GCAT ZNF696 TRIM37 HMGCL ACAA1 ZC2HC1A RAB26
MAN2B2 CTIF CFAP69 DKKL1 NAB2 MAPK8IP2 ERCC2 TSEN34 COX7A2L PINK1 SLC67A1 MARK4 ZNF324 TUSC2 CBX4 ZMAT3 RIOK3 SECISBP2L RRAGA KIDINS220 FXYD7 NR4A3 CACNA2D2 IER3 ALDOB
MAGEA9B HEBP1 CCP110 GPC1 ZKSCAN5 GSDMB DOK1 PGAP6 TK2 LMF1 RND1 LOC124900388 C1QTNF3 TENM3 RSRP1 EIF2B2 PLA2G6 CYBC1 UBXN7 DHX57 TSC1 DDX19B ETV5 PAPSS1 CEPT1
FAH CRYZL1 VASH2 GM2A GCC2 WHR1 DGAT1 ASIC4 SNAPC2 CPT2 TSHZ2 ZNF224 ZFYVE26 ANKS1A MXD4 VRK3 PAIP2B CLCN6 ABCD3 NBPF3 DOK7 TSPAN15 DZIP3 GAL3ST4 CRELD1
GPX4 PHC1 VSIG2 DDX27 DMPK FRAT1 PNPLA2 AKR1A1 KLK1 SLC25A20 TRAPPC14 ZNF280A SLC9A5 TNRC6B PPT1 CNNM2 CYTH4 FDFT1 PDCD6 ZCWPW1 ANTXR1 LEPROTL1 RTN3 ZBTB48 GSTA3
MAPRE2 CAMLG CCNL2 GNAZ GNL2 SUSD4 SOX4 ACOT8 DGCR6L HCFC1R1 TRIM23 KDM5B ATP6V0E2 CBX7 ALPG ZSCAN5A MUC13 CARMIL1 NXF2B CSF1R NPL MKS1 PPP2R5E NPTXR FARP2
PPARD NDRG3 LONP2 UBE2L6 ARL3 RGN KLHL25 PALLD HIF1AN WBP1L TMEM135 MRC2 PLS1 RAB3B PDK2 ZMAT5 ZNF281 ZNRD2 MMP24OS TPCN1 AXIN1 GLT8D2 KIF1B SLC12A2 ARVCF
USB1 AMHR2 TPPP TSPY2 ITFG1 CRNKL1 RAB17 MAGEA6 ACBD4 ATF6 WDR44 COL11A1 CYP21A2 NSUN5 DDX19A PPP4C DNASE2 FCHO1 WDR47 C4BPA SEZ6L2 BORCS6 CCNH CEP72 ALX3
GSTA1 BIN3 DMAP1 LILRB5 CLDND1 CDK5RAP1 MPC1 TRIT1 HSPA6 TOP6BL MTCH1 ARFGAP3 MAPK8IP3 ARL4C AKIRIN1 ALDH4A1 ZNF446 AGTPBP1 TOM1 NAA11 ACTL8 TECPR2 NCALD IFFO1 LIG4
SF3B5 NFIL3 SCCPDH FAM90A1 HINFP DNAL4 ARMCX3 GLRX BAMBI MNMIP1 DCAF13 KHDC4 BEST1 CDK2AP2 ZSWIM8 VASH1 ITIH4 ENO2 MPV17L-BMERB1 TAF4B DLGAP4 PCDH17 RASGRP2 TARS2 HSPA2
HECTD4 PTPRS NUDT2 C4A GBA1 CHMP1A DGCR2 DHCR7 FGF21 MAPK8IP1 NDRG1 MAGEA2B SYP C1QL1 PSMD4 PPIP5K1 VCY1B SDHA IP6K2 METRN CYP11B2 CLDN9 FGF6 LOC102723713 ALAD
ULK1 NANOS3 DNALI1 PSEN2 UCMA CD3E BRD9 ASCL3 PMP22 ARHGAP9 KLHL24 NFKB2 EPPK1 TMEM50B SYNDIG1 JARID2 PEG10 OBP2A SALL2 KIF17 PRKAR2B ZNF79 TOR1AIP2 ARID5A TCF15
NSF TAF11 ATP7B OXT HSPBAP1 SHARPIN HIBCH MMD MMP24-AS1-EDEM2 UNC45A SH3BP4 SLC9A3 CCL3L3 BMPR2 COL21A1 ADCYAP1 C6orf89 STX2 MAN1A1 NDUFB5 ACTR6 TPST2 NRBF2 MC1R YPEL1
CGRRF1 MLEC PTOV1 AGO1 JUND TUBB2A SNED1 ENGASE TMEM74B SSPN RSAD1 CACNA1H CCDC57 MARF1 VPS16 BPGM GPATCH3 MBOAT7 TRIB1 SPSB1 LANCL1 LZTFL1 NTRK1 PLAAT3 ADAMTS5
TPPP3 PHF1 ABCC10 LOC107985101 BPHL FAM168A ANKRD11 HYOU1 RAB6B DALRD3 SPTBN5 DYRK1B MMP19 CETN1 KDM6B RNMT INSL4 GTF2E1 FNDC4 CTAG2 EDIL3 BSDC1 TSC2 PFKFB4 PPP6R1
SLC7A7 GOLGA8A TMEM132A ABCB9 CHIC2 ZSCAN32 OGA MMUT CHMP5 STAT2 IL11 BET1L MBD1 AGAP4 ROM1 CRISPLD2 GALT SCGN EXTL1 ERCC1 ARFGAP1 OSGIN1 PALM JAM3 CTDP1
NUCB1 SEMA3G CHGB MYLK EEIG1 PRSS2 HSD17B1 ATP6AP2 GRINA TRPM8 XAB2 AP5Z1 TMEM184C ODR4 RNF31 ZER1 SPAG9 DAB2 TSPAN3 CMTR1 ARHGEF3 TTLL7 PSPN SLC28A1 CACFD1
PAFAH2 TMEM120B ATP6V0B CFAP44 GDAP1 DNAJC6 RPGR SMG8 TRIM24 RAB11FIP1 YIPF5 SFTPA2 NEK11 EIF2B1 ATP1A3 FNDC11 PLA2G2D PNPLA3 TBXAS1 NTSR1 TRIM3 NME3 ANKZF1 KTN1 ABHD11
PORCN DMWD ZKSCAN1 CNTN2 ATP6V0D1 MCCC1 UBN1 SSTR3 ABCB6 SMAD2 SIRAL2 TSPYL2 SEPTIN6 NDNF UNC13A ACD TRIB2 UBTD1 DUSP10 ENPP4 SLC36A1 PRSS53 TMEM41B SH3GLB2 SREBF1

Decreased expression (1000):
CCNA2, SLC35F2, KRT14, KIF4A, CDC20, KIF20A, UBE2C, CCNB2, CCNB1, CDK1, ADI1, MYC, FOXM1, PCBD1, KIF11, DDIT4, AURKB, ELOVL6, PLK1, MAD2L1, ASPM, TTK, S100A8, SQOR, STAP2,
CDC25B, SUV39H1, HMGB2, KEAP1, C1QBP, PGM1, BIRC5, PSMB8, AURKA, TOP2A, DEPDC1, ZWINT, MSN, DLGAP5, CDK4, MICALL1, ATF5, DCTD, HSPB1, FXN, DCK, LPGAT1, BLCAP, TMEM109, PRC1,
CDCA3, MYBL2, SPC25, CKS1B, IGFBP7, HMMR, ANXA1, TCERG1, HJURP, BASP1, NDC80, RACGAP1, CHEK1, DERA, PBK, NUSAP1, MSRA, POLE2, CENPA, SMAGP, SYPL1, SCRN1, INPP4B, CDCA8, SYNE2,
MORC3, KIF15, DEK, ANP32B, PYGL, NCAPH, NUP85, MCM3, CCDC86, ARHGDIB, MLLT11, CASP3, INPP1, KIF18B, TACC3, CEBPD, MAK16, TPX2, IRAK1, LMNB1, FASN, SORBS3, MKI67, SPAG7, NSMAF,
ARHGEF5, PSMB6, TP53, RRM2, FBXO5, KRT5, CEP55, YEATS4, SESN1, MGST2, DNAJC9, HOXA10, PLP2, PHF2, MRPL15, GINS1, NEIL3, TIMM9, TMPO, TROAP, PTPN9, MELK, NFKB1, NFKBIA, BID,
PRPF38B, FGFBP1, SMNDC1, GPR87, GAR1, CHEK2, CLN6, PPP3CC, KIF14, NMI, ERCC6L, TRIM22, SLC27A3, SNRPA, SMC4, RAD23B, KIF23, PFN1, MAPK13, MPZL2, TSPAN4, FANCI, PGAM4, PMF1-BGLAP, EXOSC8,
POLA2, DNMT1, H2AZ1, ASCC3, KRT13, MZT2B, CENPM, RAB25, HNRNPM, SHCBP1, NRIP1, ISOC1, BORA, TRIP13, IL1A, FIRRM, MCM5, IVL, VBP1, PIMREG, STAT6, NAT10, IL4R, KIF18A, TK1,
SREK1, LRRC41, METTL1, TSEN2, HDGFL3, HMGB1, NETO2, CUL1, PSMC6, ALDH3A1, ABCE1, SENP6, DTYMK, ADH5, FHL2, PLOD3, H2AX, CTDNEP1, MRPL24, TLCD3A, GJB5, TNIP1, PSRC1, GSTO1, MBNL1,
STMN1, SLC25A13, HERC6, NCAPG, RAD51AP1, SOAT2, ANAPC1, AIMP1, PTTG1, IARS1, BAZ1A, CTSL, PSMA1, NOP16, MRPL12, CKS2, NEK2, LSM5, RCN1, KRT6A, RAN, MRPL23, DBF4, INAVA, APOBEC3C,
MRPL58, SLC7A5, ERAP2, PKP3, UQCR10, NDUFB2, JADE2, GINS3, REEP5, SPRY2, PLK4, OIP5, HSPD1, RFX7, PCF11, PLSCR1, COA3, WDR43, COL17A1, EFHD2, PUS1, STX17, HNRNPH3, YAF2, MCM7,
SPINK5, PCLAF, IFIT5, MZT2A, APOBEC3A_B, TIMM13, BANF1, PALB2, MRPS7, ESRP2, LBR, CAPN2, FEN1, SKA1, TUBB6, PCNA, WDR74, HNRNPA2B1, TIMCC, SPRR1A, ACOT9, KANK1, GPSM2, GTSE1, ZNF274,
UBQLN2, FERMT1, SNRPE, TRMT5, IGFBP6, PSMB10, PPP4R1, WEE1, MRPL9, HOXA10-HOXA9, NUDT15, LYPLA1, IL1RN, ARHGAP11A, HDAC2, ST20-MTHFS, ECT2, CDCA4, ACOD1, ZCCHC10, PSMG1, EIF4E, MANEA, GINS2, DDB2,
NCAPG2, POLE3, AIMP2, CRYBG1, DHRS7, MCRS1, ECPAS, SNRPG, SRSF3, PPP1R14B, PHF11, VANGL1, HMGA2, HMGN2, PLBD1, FOSL1, TFDP1, PFAS, RAB33B, GTPBP6, SUCLG2, ANXA7, CAPZA1, NR2F6, CDKN1B,
MAPKAPK5, REV1, CTCF, KIFC1, ITGAE, PRR15L, PARPBP, PPRC1, CNIH4, SH2D4A, METTL4, HNRNPA3, RGS20, CTPS2, CSTA, RBMX, RAD54B, FIS1, TM9SF3, MCM9, PRKX, IRF2, FPGS, CDKN3, PUF60,
SRSF2, XPO1, SPRR1B, TMSB4X, SINHCAF, MAP4K4, PMM2, CENPU, CAPN15, MSL2, CD58, PTPN3, MRPL3, CENPN, CTAGE8, RAPGEFL1, HNRNPAB, CKAP2, KCTD9, RRAS2, FLOT2, OXCT1, AUNIP, GGH, EMG1,
IFI16, TEX10, IFITM3, TLR3, SMAD3, CYREN, SMPD4, TMBIM1, DECR1, ANP32E, NME1, EIF5, VRK1, ESRP1, HOXB9, DNAAF5, STAG2, NIBAN1, DKC1, SPAG5, SLC35D2, NUP54, BARD1, TMSB15C, PPARG,
RBL1, ANXA3, SPDL1, NIT2, ARPP19, BRCA1, ATAD2B, CENPE, PAICS, SIAH2, RBX1, MRPL11, PUM3, LOC128966597, PTGES3, SYNCRIP, BUB1, NSD2, WDR82, CD320, YWHAH, DUT, IRX4, SNRPA1, BNC1,
CSE1L, KRT15, CLCA2, COL4A6, APOL6, SRSF4, ADORA2B, LSM7, MPDU1, S100A10, POLR3E, DCAF17, RFC3, PRDX4, PON2, SNRPF, MYH2, LOC102724594, RMI1, UPP1, TSKU, POLK, HINT1, MMP14, GNA15,
ST14, IFRD2, TMEM267, ANXA8L1, ERO1A, TRMT11, DDX39A, PTPN20, CRCT1, KLF5, F8A2, NUP205, SNX5, CASD1, IMP4, HNRNPK, SCMH1, SMYD5, TOR3A, MCMBP, CENPF, CBR3, RBM14-RBM4, TEAD4, TSPAN6,
NUCKS1, RPN1, USP3, CDC25A, AVEN, NT5E, MAT2B, SPRR3, DNAJC5, AQP3, TRIP6, PPP2R2A, EOGT, COX10, DAZAP1, S100A2, RYR1, SLC39A1, MCM6, LRP10, ERBB2, CDT1, ALCAM, VRK2, PRMT1,
DTL, VWF, SRMS, TTC19, KLF2, RAD51, GTPBP8, DHFR, ACOT2, TMPRSS11E, BMAL2, CCDC59, ELOF1, RAB27A, TUBGCP3, MTHFD1, HNRNPD, PSMD14, SOX15, LSM6, MRTO4, CLIP1, SERPINB13, NOL8, TIMELESS,
ZNF282, EVPL, BUB1B, YARS2, HMBS, HMGB3, MINDY1, CSRP3, UCK2, CNTRL, UFC1, HOXA2, TMOD3, ENOPH1, ASF1B, EPHA2, PUDP, PDLIM2, NDUFAF4, NDUFA13, NOP14, GNL3, PTK6, HOPX, LY6E,
HOXA7, DUSP11, LY6D, FXYD3, ADGRA3, ANXA2, ZKSCAN2, SMC5, TACC2, PDS5A, PSMA3, RNPEP, EPB41L4B, KATNBL1, TMEM243, PDSS1, HSPA8, SRP9, PROCR, MYL2, SF3B3, MED22, SLC3A2, CDC25C, FAT2,
TBC1D2, OVOL2, ARTN, PLXNA2, COQ2, RCC1, GADD45GIP1, CNOT9, ANKRD2, SULT1E1, HIPK3, SP3, CCNC, MYO5C, AK6, VAMP8, BUB1B-PAK6, RRM1, FABP4, SPARCL1, DDX60, HSPE1, USP7, TNKS2, ERH,
TSPO, DARS1, FAM216A, NME4, CMPK1, S100A11, CALML5, PPP1CB, SPTLC1, RBMS1, FNBP4, CBX5, IFNGR2, FBXW4, MDFIC, ELP5, TLK1, MRPS16, TJP2, RBPMS, ZBTB38, UCHL5, BCAP29, TLK2, USP1,
EEF1AKMT3, ANXA11, NEMP1, GABPA, BCHE, DCPS, TRDN, FABP5, ERAL1, TMX1, PHACTR2, ATIC, TBC1D1, TRA2B, FBXO7, CDC42SE1, PTBP3, MCM10, UBE2D3, APIP, ADCY8, NCS1, LYZ, NUDT1, CAAP1,
STYK1, RRP7A, GEMIN4, CCND2, DNA2, NUBP2, WTAP, POMK, CNBP, MST1R, LAD1, ZC3H4, TXNDC9, CEBPG, DEAF1, INPP5E, EPHA1, WSB2, SVIL, TNNI2, REEP4, SRSF7, GYG1, NNT, CBX3,
IPO7, ANP32A, UGGT1, GCFC2, NUP62, ITGB5, DSN1, PERP, MIS18A, TGFBR2, MYH6, XIAP, ELAC2, MAGOHB, TWF1, C1GALT1C1, RAB38, MRPS2, ADGRE5, YKT6, MANSC1, NOC3L, SLC25A2, TSPAN14, TFCP2L1,
PDGFA, STEAP3, BRIX1, SERPINB2, PRPS2, DUOX1, HMGN1, UGT2B10, THAP10, CDH10, DNAJA3, SEPHS1, DENND1A, PSMA4, UBA3, CCT3, FOXJ2, SET, TSC22D3, CETN3, CAND1, LRIG1, METTL16, PTMA, PTPN13,
RXYLT1, HRAS, RBM10, CDK2AP1, SRC, CTPS1, C2CD5, REPIN1, REXO2, CFLAR, GALNT12, LARP1, MARCHF7, PUS7L, SHMT2, TYMS, NHP2, DONSON, CCND1, POGK, ZNF750, PRMT3, NUP107, MPRIP, TIPIN,
SLTM, PA2G4, TRIM5, URGCP, NOL11, PAXIP1, PRRG4, ELF4, TP53I3, COX6A2, ZFP37, PCNT, ARL6IP1, ABT1, ENTR1, FJX1, TMEM11, TKT, HOXA1, TUBGCP4, PPP1R8, LSM3, ZMYND11, HNRNPDL, S100A6,
HMGN4, CDX1, PRCC, FAM111A, NXT1, NCOR1, SRI, NCAPD2, THOC7, TDP1, NUP37, DNAJC15, IDE, PSMD8, GSTT1, DPP3, MYH7, CCNB1IP1, LSM2, CUL5, CDK6, LOC124905557, ZFAND1, LRRC61, SDC1,
LRRC31, TMPRSS4, ATRIP, SLURP1, ZFP30, NIP7, TICAM1, KDM3B, TMEM35B, MYOF, PGAM2, PTGES, CBLL1, BAG3, TOR4A, TCEAL4, ADAMTS3, UMPS, GPN1, TASOR, PRKAG2, CTSS, PHC2, TP63, PPP2R1A,
ST6GALNAC2, TPM3, PRR11, GNG10, ZFX, CA3, SNRNP40, HLF, DDX56, PLEK2, STATH, GEMIN2, ACSL6, FAM13A, PSMC3, ELOVL1, PTBP1, GLOD4, TGIF1, RBMS2, PAGR1, CCDC88C, CLEC7A, FASTKD2, MYOT,
ARMCX5, NIPAL2, MCTP2, OTUD4, DHRS3, MCTS1, MATR3, DSC3, AP2B1, OGFRL1, CHAF1A, CYCS, CCT2, TMPRSS11D, ZHX2, DPH2, RIN2, TPBG, POLR3D, GART, TRAF1, DCTPP1, FADD, MPO, SRPK1,
MRPS35, MRM1, GFUS, GPD2, GRHL2, CPSF6, MYO19, UIMC1, STS, RBM39, FBXL4, ALG5, FAM169A, CCT6A, ETS2, RAP2C, SEPTIN9, PACSIN3, GPX3, ASAP2, HAUS7, AKR1D1, MMADHC, TVP23B, LAMB3,
UQCRFS1, MRPL4, TMA16, CKAP4, HELLS, MYBBP1A, NEK3, FOXE1, ARL2BP, SPCS3, HIRIP3, GGCT, PCNP, PUS7, HEATR3, WDHD1, CCT8, SNRPD3, AMMECR1, ITGA6, FHIP2B, CCNF, GJB3, ACYP2, CCT7,
PMEPA1, VGLL4, KRT18, NR3C1, SNUPN, TOMM6, ANK3, ERLIN1, PGLS, RRN3, TUBGCP5, NELFB, NDC1, LTBR, IFITM2, NPM3, NCKAP1, IL15RA, CRTAP, SMYD2, COL4A5, PIR, UTP20, SETD1B, TBL1XR1,
BLOC1S1, HMGA1, THAP4, HAUS4, MYOZ1, MTMR2, EIF6, ENG, TCOF1, YWHAZ, DDX28, TMEM33, S100A9, AKAP8, NUP42, WDR77, PEF1, DNAJC2, FUT3, ZDHHC13, ADGRB3, IL18, TCEAL1, CASP4, CASQ1,
FBXO17, SLC37A1, PSMA2, PNO1, CASP8AP2, SRPX2, THUMPD2, MED28, PYCARD, CSF2RB, PHLDA3, IL36G, DSG3, KLK10, SPPL2A, GBE1, PSMD7, SH3TC1, LAMC1, BHLHE40, FXYD5, PRKCH, S100P, ANAPC13, CDK5R1
